Organism: Homo sapiens
Source: Enrichr library LINCS L1000 Chem Pert
Set type: genes differentially expressed after treatment with a drug or compound
Resource: https://clue.io/

Up-regulated or higher (70):
- ABL1 (ABL proto-oncogene 1, non-receptor tyrosine kinase)
- AK2 (adenylate kinase 2)
- ALDH9A1 (aldehyde dehydrogenase 9 family member A1)
- ALDOA (aldolase, fructose-bisphosphate A)
- ALG8 (ALG8 alpha-1,3-glucosyltransferase)
- APMAP (adipocyte plasma membrane associated protein)
- ARHGAP28 (Rho GTPase activating protein 28)
- BAIAP3 (BAI1 associated protein 3)
- BATF (basic leucine zipper ATF-like transcription factor)
- CA12 (carbonic anhydrase 12)
- CACNA1D (calcium voltage-gated channel subunit alpha1 D)
- CACYBP (calcyclin binding protein)
- CBFA2T2 (CBFA2/RUNX1 partner transcriptional co-repressor 2)
- CCL8 (C-C motif chemokine ligand 8)
- CDC14B (cell division cycle 14B)
- CDK2 (cyclin dependent kinase 2)
- CDS2 (CDP-diacylglycerol synthase 2)
- CFAP45 (cilia and flagella associated protein 45)
- CHRDL1 (chordin like 1)
- CHRND (cholinergic receptor nicotinic delta subunit)
- CIAPIN1 (cytokine induced apoptosis inhibitor 1)
- CIB2 (calcium and integrin binding family member 2)
- CIZ1 (CDKN1A interacting zinc finger protein 1)
- CLASP2 (cytoplasmic linker associated protein 2)
- CLCN7 (Cl-/H+ antiporter 7)
- CLCNKB (chloride voltage-gated channel Kb)
- CLEC1B (C-type lectin domain family 1 member B)
- CLN5 (CLN5 lysosomal BMP synthase)
- CLPX (caseinolytic mitochondrial matrix peptidase chaperone subunit X)
- CLTA (clathrin light chain A)
- COL1A1 (collagen type I alpha 1 chain)
- CR2 (complement C3d receptor 2)
- CXCL11 (C-X-C motif chemokine ligand 11)
- DDO (D-aspartate oxidase)
- DLGAP1 (DLG associated protein 1)
- DLGAP4 (DLG associated protein 4)
- DNAJC9 (DnaJ heat shock protein family (Hsp40) member C9)
- DRD1 (dopamine receptor D1)
- DSG2 (desmoglein 2)
- DST (dystonin)
- EDEM3 (ER degradation enhancing alpha-mannosidase like protein 3)
- ELP4 (elongator acetyltransferase complex subunit 4)
- EP400 (E1A binding protein p400)
- FBXO42 (F-box protein 42)
- FLT1 (fms related receptor tyrosine kinase 1)
- FRS2 (fibroblast growth factor receptor substrate 2)
- GHR (growth hormone receptor)
- GMNN (geminin DNA replication inhibitor)
- GNB5 (G protein subunit beta 5)
- HLA-DRA (major histocompatibility complex, class II, DR alpha)
- HTR5A (5-hydroxytryptamine receptor 5A)
- HUS1 (HUS1 checkpoint clamp component)
- INVS (inversin)
- KCND3 (potassium voltage-gated channel subfamily D member 3)
- LHCGR (luteinizing hormone/choriogonadotropin receptor)
- LMO4 (LIM domain only 4)
- MAPKBP1 (mitogen-activated protein kinase binding protein 1)
- METTL4 (methyltransferase 4, N6-adenosine)
- NAXD (NAD(P)HX dehydratase)
- NEU2 (neuraminidase 2)
- NMRK1 (nicotinamide riboside kinase 1)
- NOC2L (NOC2 like nucleolar associated transcriptional repressor)
- NOL3 (nucleolar protein 3)
- NOTCH1 (notch receptor 1)
- NQO2 (N-ribosyldihydronicotinamide:quinone dehydrogenase 2)
- PMAIP1 (phorbol-12-myristate-13-acetate-induced protein 1)
- PTK2B (protein tyrosine kinase 2 beta)
- RPAP1 (RNA polymerase II associated protein 1)
- SPP1 (secreted phosphoprotein 1)
- TM4SF1 (transmembrane 4 L six family member 1)

Down-regulated or lower (36):
- ABHD5 (abhydrolase domain containing 5, lysophosphatidic acid acyltransferase)
- AMIGO2 (adhesion molecule with Ig like domain 2)
- BLOC1S1 (biogenesis of lysosomal organelles complex 1 subunit 1)
- CAPRIN1 (cell cycle associated protein 1)
- CAPRIN2 (caprin family member 2)
- CCNC (cyclin C)
- CIB2 (calcium and integrin binding family member 2)
- DAXX (death domain associated protein)
- DDX27 (DEAD-box helicase 27)
- DPYD (dihydropyrimidine dehydrogenase)
- EGFR (epidermal growth factor receptor)
- GP9 (glycoprotein IX platelet)
- LAGE3 (L antigen family member 3)
- LSR (lipolysis stimulated lipoprotein receptor)
- POLR1HASP (POLR1H antisense, pseudogene)
- PSME2 (proteasome activator subunit 2)
- RECK (reversion inducing cysteine rich protein with kazal motifs)
- RNMT (RNA guanine-7 methyltransferase)
- STAT5B (signal transducer and activator of transcription 5B)
- TFDP1 (transcription factor Dp-1)
- ZNF783 (zinc finger protein 783)
- ZNF79 (zinc finger protein 79)
- ZNF839 (zinc finger protein 839)
- ZNF84 (zinc finger protein 84)
- ZNF862 (zinc finger protein 862)
- ZNF93 (zinc finger protein 93)
- ZNHIT1 (zinc finger HIT-type containing 1)
- ZNHIT2 (zinc finger HIT-type containing 2)
- ZNHIT6 (zinc finger HIT-type containing 6)
- ZP2 (zona pellucida glycoprotein 2)
- ZPBP (zona pellucida binding protein)
- ZRSR2 (zinc finger CCCH-type, RNA binding motif and serine/arginine rich 2)
- ZSCAN12 (zinc finger and SCAN domain containing 12)
- ZSCAN16 (zinc finger and SCAN domain containing 16)
- ZYX (zyxin)
- ZZEF1 (zinc finger ZZ-type and EF-hand domain containing 1)

Gene set: CPC002 HCC515 24H-nortriptyline hydrochloride-10.0
